Organism: Homo sapiens
Source: Harmonizome dataset Tahoe Therapeutics Tahoe 100M Perturbation Atlas
Set type: drug perturbation
Association: gene-drug perturbation associations by differential expression of gene following drug perturbation
Measurement: gene expression by RNA-seq

Increased expression (100):
COL5A2, ZNF608, ERBB4, VCL, SEMA3D, ADGRG6, TOX, DST, RPL3, HSP90AB1, HSP90B1, DSCAM, LOC112694756, USP9X, NR4A3, HSP90AA1, NFIA, SLIT2, HNRNPA2B1, DDX5, RERE, HNRNPH1, HNRNPA1, NALF1, JMJD1C,
EEF2, UBR4, ATP9A, EXT1, USP34, VMP1, APLP2, RCC1, BNC2, KTN1, HSPA8, SOX5, MLIP, H1-4, CNN2, MED13, SIK3, ERC1, ZFAND3, SPTAN1, HUWE1, CREBBP, PCM1, SLC38A2, WLS,
SPTBN1, ARID1B, ATP11A, HNRNPU, UBAP2, DNAJA1, ZSWIM6, FERMT2, CTNNA1, EIF3A, SETD5, TNRC18, RPS4X, ARIH1, PRRC2B, TENM3, FLNA, BRD2, SMC1A, SNX14, HDLBP, TBL1X, PHF21A, LRBA, SYNE2,
GNAS, RPL13A, BCAS3, ARMH4, EFNA5, KMT2E, AKAP9, MLLT10, STRN3, TOP2A, H1-0, PHLPP1, ASPM, ASH1L, CCDC88A, JARID2, UBC, PCBP2, NFIB, IGF2BP3, CAPZB, DNAJC5, MAML3, NBEAL1, ELF2

Decreased expression (100):
- SCD (stearoyl-CoA desaturase)
- CTNNA3 (catenin alpha 3)
- IMMP2L (inner mitochondrial membrane peptidase subunit 2)
- RSL1D1 (ribosomal L1 domain containing 1)
- HMGA1 (high mobility group AT-hook 1)
- RPS21 (ribosomal protein S21)
- TRIO (trio Rho guanine nucleotide exchange factor)
- SMARCC1 (SWI/SNF related BAF chromatin remodeling complex subunit C1)
- ACACA (acetyl-CoA carboxylase alpha)
- CTNNA2 (catenin alpha 2)
- SERBP1 (SERPINE1 mRNA binding protein 1)
- PTMA (prothymosin alpha)
- RIGI (RNA sensor RIG-I)
- RPL12 (ribosomal protein L12)
- ZFP36L1 (ZFP36 like 1 zinc finger CCCH-type)
- TMX3 (thioredoxin related transmembrane protein 3)
- STAT1 (signal transducer and activator of transcription 1)
- TTC28 (tetratricopeptide repeat domain 28)
- BRWD1 (bromodomain and WD repeat domain containing 1)
- ACTG1 (actin gamma 1)
- TMSB10 (thymosin beta 10)
- RPLP1 (ribosomal protein lateral stalk subunit P1)
- MTHFD1L (methylenetetrahydrofolate dehydrogenase (NADP+ dependent) 1 like)
- SMYD3 (SET and MYND domain containing 3)
- NEBL (nebulette)
- EMP1 (epithelial membrane protein 1)
- FNBP4 (formin binding protein 4)
- ZFP64 (ZFP64 zinc finger protein)
- NT5C2 (5'-nucleotidase, cytosolic II)
- FAM117B (family with sequence similarity 117 member B)
- TXNRD1 (thioredoxin reductase 1)
- RPL35A (ribosomal protein L35a)
- RANBP17 (RAN binding protein 17)
- RPL22 (ribosomal protein L22)
- LIMS1 (LIM zinc finger domain containing 1)
- MTAP (methylthioadenosine phosphorylase)
- LARS1 (leucyl-tRNA synthetase 1)
- PAN3 (poly(A) specific ribonuclease subunit PAN3)
- MIB1 (MIB E3 ubiquitin protein ligase 1)
- PNPT1 (polyribonucleotide nucleotidyltransferase 1)
- CPA6 (carboxypeptidase A6)
- RPL30 (ribosomal protein L30)
- ZFR (zinc finger RNA binding protein)
- MYL12B (myosin light chain 12B)
- YEATS2 (YEATS domain containing 2)
- ALDH7A1 (aldehyde dehydrogenase 7 family member A1)
- CDV3 (CDV3 homolog)
- CBX3 (chromobox 3)
- NR6A1 (nuclear receptor subfamily 6 group A member 1)
- TMEM117 (transmembrane protein 117)
- WDR43 (WD repeat domain 43)
- BRI3BP (BRI3 binding protein)
- ROCK1 (Rho associated coiled-coil containing protein kinase 1)
- EWSR1 (EWS RNA binding protein 1)
- LARP1 (La ribonucleoprotein 1, translational regulator)
- RIMS2 (regulating synaptic membrane exocytosis 2)
- BACH2 (BACH transcriptional regulator 2)
- MAP4 (microtubule associated protein 4)
- POLR3G (RNA polymerase III subunit G)
- CA5B (carbonic anhydrase 5B)
- UBE2K (ubiquitin conjugating enzyme E2 K)
- CFAP97 (cilia and flagella associated protein 97)
- LMAN1 (lectin, mannose binding 1)
- ASAP1 (ArfGAP with SH3 domain, ankyrin repeat and PH domain 1)
- MRPS27 (mitochondrial ribosomal protein S27)
- WDR27 (WD repeat domain 27)
- KMT2A (lysine methyltransferase 2A)
- MAP3K2 (mitogen-activated protein kinase kinase kinase 2)
- ANXA2 (annexin A2)
- SREBF1 (sterol regulatory element binding transcription factor 1)
- RPL7L1 (ribosomal protein L7 like 1)
- KHDRBS1 (KH RNA binding domain containing, signal transduction associated 1)
- TUBA1C (tubulin alpha 1c)
- R3HDM1 (R3H domain containing 1)
- NIPSNAP2 (nipsnap homolog 2)
- PRPF40A (pre-mRNA processing factor 40A)
- SEC63 (SEC63 protein translocation regulator)
- KIAA1671 (KIAA1671)
- RPL11 (ribosomal protein L11)
- FBXO17 (F-box protein 17)
- MRPL42 (mitochondrial ribosomal protein L42)
- SRSF2 (serine and arginine rich splicing factor 2)
- MXI1 (MAX interactor 1, dimerization protein)
- KPNB1 (karyopherin subunit beta 1)
- MSH5 (mutS homolog 5)
- HDAC9 (histone deacetylase 9)
- RAI14 (retinoic acid induced 14)
- AGPAT3 (1-acylglycerol-3-phosphate O-acyltransferase 3)
- KANK2 (KN motif and ankyrin repeat domains 2)
- IGF2 (insulin like growth factor 2)
- RPL39 (ribosomal protein L39)
- EIF5B (eukaryotic translation initiation factor 5B)
- AFG2A (AAA ATPase AFG2A)
- ZNF217 (zinc finger protein 217)
- ATF4 (activating transcription factor 4)
- KCMF1 (potassium channel modulatory factor 1)
- VMA21 (vacuolar ATPase assembly factor VMA21)
- PARP14 (poly(ADP-ribose) polymerase family member 14)
- LRRFIP1 (LRR binding FLII interacting protein 1)
- OLA1 (Obg like ATPase 1)

Gene set: Lidocaine (hydrochloride)_C-33 A
Lidocaine (hydrochloride) perturbation in C-33 A cell line (Tahoe Therapeutics)
